# Neomycin-56 mg/kg in Corn Oil-Rat-Liver-5d

Organism: Rattus norvegicus
Source: Enrichr library DrugMatrix
Set type: genes differentially expressed in rat or human cells and tissues after a compound
Resource: https://ntp.niehs.nih.gov/drugmatrix/

Up-regulated or higher (279):
Aadat, Abhd8, Acaa2, Acly, Acsm2, Acss2, Acy1, Add3, Adipor2, Adora3, Akap4, Akr1a1, Akr7a3, Alb, Alcam, Ankrd13c, Anpep, Apcs, Apoa1, Apoa2, Araf, Atp1b1, Atp2b1, Atp5mc1, Atp6ap2,
Atp6v1a, Banf1, Bkgd, Bmpr2, C1qbp, C5l1, C9, Capn15, Cblb, Ccl22, Ccnt2, Cdc42, Cdk19, Cela1, Cfl1, Chst10, Churc1, Cib1, Cideb, Cisd1, Clcn1, Cldnd1, Clic2, Cltrn, Cnot7,
Cops9, Copz1, Cpd, Cpne3, Creg1, Csde1, Cstb, Cxxc5, Cyb5a, Cycs, Cyp3a23-3a1, Cyp51, Daam1, Ddc, Ddx24, Ddx6, Defb1, Depp1, Desi2, Dnajb9, Dnajc3, Dpp4, Dpp7, Dusp7, Dyrk2,
Egfr, Eif3a, Enpp1, Epcam, Erlec1, Ezr, F5, Fabp1, Fam162a, Farsb, Fxyd2, Fyttd1, G6pc1, Galnt2, Gatm, Gc, Gchfr, Gclc, Gclm, Gda, Glod5, Glul, Gpx3, Grhpr, Gsr,
Gsta2, Gsta3, Gstp1, Gstt3, Hao2, Hibadh, Hmga2, Hnrnpk, Hsd17b7, HSD3B, Hspa5, Hspa8, Ibsp, Icam1, Id2, Id4, Idi1, Igfbp5, Ikzf5, Inhbe, Inmt, Ints13, Irf2bpl, Jmjd1c, Kcna2,
Kcnt1, Kdm5b, Klf9, Kmt2b, Krt7, Lamp1, Lamp2, Lamtor2, Ldhb, Llph-ps1, Lman1, LOC690109, Loxl2, Lrp2, Lrp6, Lrpap1, Maf, Mag, Man2a1, Map3k12, Mbl1, Med1, Mef2a, Mgat3, Mgst1,
Mif, Mmp2, Mrpl18, Mrpl43, Mrpl45, Mrps25, Msmo1, Msrb1, Mtdh, Mvd, Mxd4, Mycbp2, Myo9b, Nat8f3, Ndufa5, Ndufb11, Ndufb5, Ndufb8, Ndufs2, Ndufs6, Nf1, Nfe2l2, Nipsnap1, Nipsnap3a, Nlgn2,
Nme2, Nptxr, Nr2f2, Nt5e, Otc, Oxr1, P2ry2, Pabir1, Pacc1, Paics, Palm2akap2, Papola, Papss1, Park7, Pcmtd2, Pdlim5, Pecr, Pemt, Pgap2, Pklr, Plpp3, Pmvk, Pnrc1, Pon1, Popdc2,
Ppp3ca, Prkar2a, Prph, Psma4, Psma6, Psmd4, Pts, Pum1, Pxmp4, Qki, Rab8b, Rcor1, Rfx1, RGD1309362, RGD1565157, Rnls, Rpl12, Rpl23, Rpl32, Rpl39, Rps10, Rps11, Rps19, Rps20, Rps8,
Rrp7a, S100b, Sc5d, Scn4a, Secisbp2l, Selenoi, Sert1, Sfxn5, Slc10a1, Slc22a2, Slc38a4, Slc3a1, Slc4a4, Smad5, Sod1, Sorbs2, Spp2, Sppl2a, Stt3b, SULT1C1, Sult1e1, Tacr1, Taldo1, Tceal9, Tff3,
Timm8a1, Tmem263, Tns1, Tob2, Tor1aip1, Tpp1, Tpt1, Tsc22d4, Tsku, Tubb4b, Txnip, Tyrobp, Ube2b, Ube2g1, Ube2g2, Upb1, Uqcrh, Utp3, Uty, Vdac2, Vegfa, Vps51, Wbp1l, Wdfy1, Wdr37,
Ybx1, Zdhhc20, Zfhx4, Zfp148

Down-regulated or lower (321):
Tln1 Acsl1 Atp5mc3 Apoe Tmed9 Slc6a13 Sephs2 LOC100125365 Trap1 Cyp3a18 Cxcl1 Tmed7 Pgrmc2 Reln Hp C4bpb Rps6 Arap1 Phb2 Nap1l4 Gnmt Asgr2 Selenow Tmem176a Mst1
Ei24 Myh9 Rbm8a Txndc15 Sdf2l1 Orm1 Slc66a2 Plk2 Tmed2 Slc22a18 Dhtkd1 Srsf5 Hadhb Copa Slc16a1 Cfi Pgap6 Rarres2 Gamt Nedd8 Abcb11 Serf2 Lrp1 Sec22b Eef2
Bsg Tm4sf4 Hspb8 Suclg1 Adtrp Atp5mc2 Tmbim6 Mtch2 Pgrmc1 Clec4f Cyp4f6 Scarb1 Sypl1 Raly Rpsa Csrp1 Acadvl Ftcd Rcl1 Akr1d1 Sult2a1 Snrnp25 Cavin3 Itih4 Decr1
Scp2 Txndc12 Adprs Eif4a1 Shmt2 Cdo1 Tst Nit2 Hsd17b2 Pgk1 Faap24 Psmg1 P4hb Acaa1b Dstn Sparc Serpina3n Pccb Smim14 Eif2s1 Dgat2 Cbs Hspe1 Pnp Slpi
Cebpa Serpina3m Rps3a Fbxw5 Pttg1ip Apoc1 Maob Fads2 Isca2 Slc25a20 Smpd1 Fabp7 Nudt4 Naxd Adh1c Swi5 Rnf10 Pbld1 Lcat Slc2a2 Asic3 Gckr Pdia4 Perp Adi1
Pon2 Psmc2 Prg2 Hsd17b6 C1qc Stat2 C4bpa Mtarc1 Dhrs3 Serpina3c Cyp2c11 Slc25a3 Aspg Gjb1 Acads Samm50 Eef1b2 Ugt2b15 Rack1 Fcna Psma5 Comt Cd302 Cmbl Fbp1
Cth Cdv3l1 Ces1c Tm9sf2 Dpyd Tmem126a Ldha Ppa1 Ctdsp1 RGD1565889 Nsdhl Osgin1 Psmb7 Insig2 Dpys Rida Ctsc Slc38a3 Khk Wfdc2 Ephx2 Ca3 Eci3 Pah Crot
Usp3 Mpnd Rps17 Nedd4 Unc50 Wbp2 Nr1h3 Napa Pnpla2 Mlycd Fth1 Eif4g2 Urah Srd5a1 Arf5 Ppif Cyp2c6 Stap2 Tcp1 Acox1 Plg Sumo3 Clu Hacl1 G0s2
Reep6 Avpr1a Babam2 Akr1c14 Coa5 Cpn1 Mrpl9 Atf3 Rpl6 Cmpk1 Fads1 Notch2 Mtarc2 Cyp2f4 Asgr1 Gstm1 Pdia3 Retsat Cox5a Abcc6 Canx Serpina10 Hsd3b7 Pitpnb Prodh2
Ahcy Map2k5 Serpind1 C1s Rpl10a Tfrc Abi1 Vtn Sdhb Gk Acad8 Cyp2c22 Tmem14c Fmo5 Fah Azgp1 Gdi2 Cpq Gusb Ccdc47 Plrg1 Txn1 Marchf6 Slco2b1 Pmpca
Plbd2 S100a9 Prdx1 Hsd17b10 Cpb2 Polg2 Nit1 Papss2 Slc38a2 Sds Apoa5 Aldh3a2 Aox1 Ccl6 Fasn Selenof Ltap1 Csad Dmgdh Slc22a7 Cyp1a2 C17h6orf62-ps1 Uso1 Slc27a2 Cp
Mat1a Srsf11 Hrg Mrps23 Bzw1 Tram1 Serpina11 Ppp1r3c Pigr Serping1 Baat Abcc2 Psmb3 Ier2 Rnf130 Herpud1 Slc37a4 Xpo7 Acadl C18h18orf32 Sccpdh Hprt1 Fcgrt Ehhadh Slc25a10
Serp1 Rcbtb2 Col18a1 Rab17 Slc25a25 Ugp2 Tln2 Cyp2e1 Uox Ldhal1 Alad Sigmar1 Furin Psme4 Itih3 Hal Sar1b Dhrs1 Eif5 Selenop C3
